Set: HPS5
Species: Homo sapiens
Database: Harmonizome dataset CM4AI KOLF21J CRISPRi Gene Perturbation Atlas
Description: Hermansky-Pudlak syndrome 5. This gene encodes a protein that may play a role in organelle biogenesis associated with melanosomes, platelet dense granules, and lysosomes. This protein interacts with Hermansky-Pudlak syndrome 6 protein and may interact with the cytoplasmic domain of integrin, alpha-3. Mutations in this gene are associated with Hermansky-Pudlak syndrome type 5. Multiple transcript variants encoding two distinct isoforms have been identified for this gene. [provided by RefSeq, Jul 2008] (NCBI Entrez Gene Database, 11234)
Set type: gene perturbation
Association: gene-gene perturbation associations by differential expression of gene A following perturbation of gene B
Measurement: gene expression by RNA-seq

Increased expression (47):
CCR5AS, SCN7A, PDE9A, SLC6A4, SLC5A8, SLC26A8, TRPC3, FCGBP, GRIA1, GMPR, EXOC3L2, RGS22, ALKAL2, H3C4, NAA80, IRF2-DT, SQOR, BATF3, ASB2, LAMA4, MX1, SHE, TNFRSF25, CDH12, FANK1,
UBALD2, CLUL1, MATN1, TEX22, CERCAM, DRD4, AQP5, TMC3, FSTL3, ASAH2, MBNL2, ADAM28, SDHA, ZNF415, TNFRSF1B, KLHDC9, MTMR1, PHACTR2, PRKCD, SLIT2, SPINDOC, SWSAP1

Decreased expression (34):
RSKR, CCDC61, PGAM5, NSMAF, CES2, LRWD1, TRIM65, HEMK1, NAA38, ID3, BCCIP, APH1A, JCAD, HAS3, CCDC74A, MUC12, MARS2, PLAC9, DTNBP1, FBN1, EMC9, CREB1, CLCN4, TRIM9, KCNC1,
TMEM14A, FBL, ZSCAN9, SDHD, DNAJB11, B3GNT2, ATP6AP1, HEATR3, SETDB1
